Gene list: CPC001 PC3 24H-fr 139317-10.0
Species: Homo sapiens
Database: Enrichr library LINCS L1000 Chem Pert
Set type: genes differentially expressed after treatment with a drug or compound
Resource: https://clue.io/

Up-regulated or higher (5):
CCND2, PPID, PTPN13, SRGN, ZFAND5

Down-regulated or lower (10):
ANK2, ARHGAP28, C11orf71, CA12, CFLAR, DHRS2, DSCR4, DSG2, FAM163A, STX4
